# Salicylic acid_hTERT-HPNE

Organism: Homo sapiens
Source: Harmonizome dataset Tahoe Therapeutics Tahoe 100M Perturbation Atlas
Set type: drug perturbation
Association: gene-drug perturbation associations by differential expression of gene following drug perturbation
Measurement: gene expression by RNA-seq

Salicylic acid perturbation in hTERT-HPNE cell line (Tahoe Therapeutics)

Increased expression (100):
- HMGA2 (high mobility group AT-hook 2)
- FN1 (fibronectin 1)
- HIVEP2 (HIVEP zinc finger 2)
- STC1 (stanniocalcin 1)
- JARID2 (jumonji and AT-rich interaction domain containing 2)
- ELL2 (elongation factor for RNA polymerase II 2)
- MYO10 (myosin X)
- SOD2 (superoxide dismutase 2)
- MAP4K4 (mitogen-activated protein kinase kinase kinase kinase 4)
- MYH9 (myosin heavy chain 9)
- SPAG9 (sperm associated antigen 9)
- PDE3A (phosphodiesterase 3A)
- FNDC3B (fibronectin type III domain containing 3B)
- PALM2AKAP2 (PALM2 and AKAP2 fusion)
- TRIO (trio Rho guanine nucleotide exchange factor)
- SLC2A3 (solute carrier family 2 member 3)
- ETS1 (ETS proto-oncogene 1, transcription factor)
- FAM13A (family with sequence similarity 13 member A)
- FMNL2 (formin like 2)
- ITGB1 (integrin subunit beta 1)
- SMAD3 (SMAD family member 3)
- MMAB (metabolism of cobalamin associated B)
- RUNX1 (RUNX family transcription factor 1)
- BNIP3L (BCL2 interacting protein 3 like)
- EXT1 (exostosin glycosyltransferase 1)
- AGAP1 (ArfGAP with GTPase domain, ankyrin repeat and PH domain 1)
- PICALM (phosphatidylinositol binding clathrin assembly protein)
- SLIT2 (slit guidance ligand 2)
- LOX (lysyl oxidase)
- INTS6 (integrator complex subunit 6)
- FNIP1 (folliculin interacting protein 1)
- P4HA1 (prolyl 4-hydroxylase subunit alpha 1)
- SLC5A3 (solute carrier family 5 member 3)
- VEGFA (vascular endothelial growth factor A)
- ANO6 (anoctamin 6)
- ZSWIM6 (zinc finger SWIM-type containing 6)
- NOTCH2 (notch receptor 2)
- COPA (coat protein complex I subunit alpha)
- ARHGAP21 (Rho GTPase activating protein 21)
- VMP1 (vacuole membrane protein 1)
- SPTBN1 (spectrin beta, non-erythrocytic 1)
- ZNF638 (zinc finger protein 638)
- RERE (arginine-glutamic acid dipeptide repeats)
- DSCAM (DS cell adhesion molecule)
- ITGA2 (integrin subunit alpha 2)
- TNS1 (tensin 1)
- VEGFC (vascular endothelial growth factor C)
- MACF1 (microtubule actin crosslinking factor 1)
- ATP2B1 (ATPase plasma membrane Ca2+ transporting 1)
- LAMC1 (laminin subunit gamma 1)
- UBR5 (ubiquitin protein ligase E3 component n-recognin 5)
- AKAP13 (A-kinase anchoring protein 13)
- NAV2 (neuron navigator 2)
- CD44 (CD44 molecule (IN blood group))
- SETD5 (SET domain containing 5)
- FNDC3A (fibronectin type III domain containing 3A)
- USP34 (ubiquitin specific peptidase 34)
- FAT1 (FAT atypical cadherin 1)
- FRMD6 (FERM domain containing 6)
- STAT3 (signal transducer and activator of transcription 3)
- NGLY1 (N-glycanase 1)
- ATP13A3 (ATPase 13A3)
- HIPK2 (homeodomain interacting protein kinase 2)
- EPB41L2 (erythrocyte membrane protein band 4.1 like 2)
- PCBP3 (poly(rC) binding protein 3)
- HNRNPA1 (heterogeneous nuclear ribonucleoprotein A1)
- PPP1R15A (protein phosphatase 1 regulatory subunit 15A)
- ANTXR2 (ANTXR cell adhesion molecule 2)
- SIPA1L1 (signal induced proliferation associated 1 like 1)
- HUWE1 (HECT, UBA and WWE domain containing E3 ubiquitin protein ligase 1)
- PPFIBP1 (PPFIB scaffold protein 1)
- KMT2E (lysine methyltransferase 2E (inactive))
- HDAC9 (histone deacetylase 9)
- GALNT2 (polypeptide N-acetylgalactosaminyltransferase 2)
- ABL1 (ABL proto-oncogene 1, non-receptor tyrosine kinase)
- SEPTIN9 (septin 9)
- NAA16 (N-alpha-acetyltransferase 16, NatA auxiliary subunit)
- BRD2 (bromodomain containing 2)
- WAC (WW domain containing adaptor with coiled-coil)
- ASAP1 (ArfGAP with SH3 domain, ankyrin repeat and PH domain 1)
- APP (amyloid beta precursor protein)
- ERBIN (erbb2 interacting protein)
- UBA6 (ubiquitin like modifier activating enzyme 6)
- SAMD4A (sterile alpha motif domain containing 4A)
- GFPT1 (glutamine--fructose-6-phosphate transaminase 1)
- MSN (moesin)
- ZNF292 (zinc finger protein 292)
- RASA2 (RAS p21 protein activator 2)
- DUSP10 (dual specificity phosphatase 10)
- AMPD3 (adenosine monophosphate deaminase 3)
- ANKRD28 (ankyrin repeat domain 28)
- YEATS2 (YEATS domain containing 2)
- PTK2 (protein tyrosine kinase 2)
- NRIP1 (nuclear receptor interacting protein 1)
- DYNC1H1 (dynein cytoplasmic 1 heavy chain 1)
- COG6 (component of oligomeric golgi complex 6)
- EPAS1 (endothelial PAS domain protein 1)
- NFKB1 (nuclear factor kappa B subunit 1)
- GBE1 (1,4-alpha-glucan branching enzyme 1)
- VCL (vinculin)

Decreased expression (100):
VIM PRKG1 HSPA5 TMSB10 SERPINE1 GAPDH COL1A1 PAPPA TIMP1 AKAP12 OXR1 NALF1 GREM1 INHBA RPS6 ADGRB3 ROBO2 SPARC MMP1 FTL COL1A2 TGFBI TPT1 B2M UACA
ADAMTS6 RAI14 RPS12 NDRG1 MT2A RPLP1 TPM4 SLC8A1 ACTG1 RPL35A CDH13 SLC16A3 RPL34 FRMD4A LRRFIP1 LGALS1 RPL37A MMP14 RPS8 PRSS23 S100A6 ADAMTS12 WSB1 PTMA HLA-A
NCKAP5 RTN4 RPL9 RPS19 GNAS PFN1 RPL26 VCAN RPL23 FRMPD4 HSP90B1 RPL12 CAVIN1 S100A9 NREP RPL36 RPLP0 POTEF TPI1 CAV1 RPL11 KIAA1549L CALR SORBS2 EIF1
LMAN1 TTC23L RPL28 RPL31 SIPA1L3 RPL17-C18orf32 RPLP2 FOXP1 RPS13 DDR2 PDIA3 P4HB RPS3 CALM1 PKM CCDC91 CLMP HS3ST3A1 RPL19 ZEB1 TAGLN2 RPL32 PRRX1 PGK1 AFF3
